# A549 BARICITINIB 10NM 24H

Organism: Homo sapiens
Source: Enrichr library Sciplex Drug Perturbation Signatures 2025
Set type: genes differentially expressed after treatment with a drug or compound
Resource: https://jaspar.elixir.no/

Up-regulated or higher (499):
AAGAB, ABHD2, ACACA, ACLY, ACOT7, ACTG1, ACTR2, ADAM10, ADAM15, ADD1, AFF4, AGAP1, AGR2, AKR1B10, AKR1C2, AKR1C3, ALCAM, ALDH1A1, ALDH3A1, ANKRD11, ANLN, ANXA1, ANXA2, ANXA4, ANXA5,
AP1G1, AP2S1, AP3B1, APLP2, AREG, ARGLU1, ARHGAP11B, ARHGAP17, ARHGAP18, ARHGDIA, ARID1A, ASAP1, ASF1B, ASPM, ATAD2, ATIC, ATP2A2, ATP2B1, ATRAID, ATXN10, BICD1, BMP6, BPNT2, BPTF, BRI3BP,
BRIP1, BTAF1, BTBD1, BTBD7, CALM1, CALM2, CANX, CAVIN1, CCAR1, CCDC18, CCDC57, CCNB2, CCND1, CCT7, CDC27, CDC42, CDK7, CDYL, CEACAM6, CENPF, CENPP, CEP350, CEP78, CERS6, CERT1,
CFAP44, CHD3, CKAP4, CLASP2, CLDN2, CLIC1, CLSTN1, CLTC, CNOT10, COL18A1, COPS3, COQ8B, COX6B1, CPEB4, CPLANE1, CPT1A, CRTAP, CSE1L, CTCF, CTSC, CXXC1, CYB5B, CYBC1, DARS1, DCAF10,
DCAF7, DCBLD2, DCTN1, DEK, DENND1A, DENND4A, DHX29, DIP2B, DKK1, DNAJC5, DNM1L, DSG2, DSTYK, DTD1, DTL, ECT2, EDN1, EEF2, EFTUD2, EGLN1, EHMT2, EIF2AK1, EIF2S3, EIF3A, EIF3B,
EIF3K, EIF4E, EIF5, EIF5AL1, EIPR1, ELOVL6, ENOPH1, ENTPD6, EPB41L1, EPB41L4A, EPDR1, ERC2, EXOC4, EXT1, FADS2, FAM117B, FAM120A, FANCA, FANCD2, FANCM, FAT1, FLNA, FNBP1L, FNBP4, FOCAD,
FOXM1, FRAS1, FTH1, FTL, GALNT15, GALNT6, GAPDH, GART, GCLM, GCN1, GCNT2, GDE1, GET3, GLI2, GLIS3, GMPS, GNG12, GNPDA1, GOLIM4, GOLPH3L, GON4L, GORASP2, GPS1, GPX2, GRB2,
H3-3B, HADHA, HDAC4, HDLBP, HELLS, HIPK2, HJURP, HMGB1, HNF1A, HNF4G, HNRNPA1, HNRNPA2B1, HNRNPU, HNRNPUL1, HSP90AA1, HSP90B1, HSPA5, HSPD1, HSPE1, HUWE1, HYOU1, ICE2, IGF2BP1, IKBIP, IMMP1L,
IMMP2L, INTS9, IPO9, IRF2, IRF2BP2, IRS1, ISG20L2, ITFG1, ITGA6, ITGB1, ITPK1, ITPR2, ITPRIPL2, JAK1, KIAA0319L, KIF11, KIF18B, KIF21A, KIF2A, KPNA4, KPNA6, KPNB1, KRT18, KRT8, KRT81,
LARP1, LCOR, LDHB, LDLR, LGALS3BP, LIMCH1, LIN52, LMAN2, LMNA, LPGAT1, LPP, LRIF1, LRP12, LRPPRC, LRRFIP1, LSM14A, LYPLA1, MACF1, MAGI3, MAP1B, MAP2K1, MAP2K2, MAP3K4, MAP7, MARCHF7,
MBOAT7, MBTPS1, MCM10, MECP2, MED29, MELK, METTL8, MGST1, MISP, MKI67, MLEC, MOB1A, MOK, MORF4L1, MRPL43, MRPS34, MTOR, MTPN, MTUS1, MUC5AC, MYH10, MYH9, MYL6, MZT2B, NAA25,
NAP1L1, NAP1L4, NAT8, NCAPD2, NCAPG2, NECTIN2, NEDD8, NETO2, NHERF1, NIN, NME1, NOC2L, NOL10, NOL11, NOP56, NRP2, NUBP2, NUDT19, NUP153, OAZ1, OSGIN2, PA2G4, PACSIN2, PAIP2, PANK3,
PARP1, PCCA, PCDH9, PCM1, PCSK5, PCYOX1, PDIA3, PDIA4, PDIA6, PDLIM5, PDXK, PFN1, PHF14, PHGDH, PHKA2, PIK3R1, PLEKHG3, PLPP3, POLA1, POLK, POLR2L, PON3, PPIB, PPP1R12A, PPP1R13B,
PPP3CA, PPP3CB, PPP6R1, PRDX1, PRDX4, PRELID2, PRKAR2A, PRKCA, PRKD2, PRKDC, PRPF40A, PRPF40B, PRPF8, PRPSAP2, PRR11, PRR14L, PRRC2B, PRRC2C, PSMD2, PTBP1, PTER, PTGES2, PTRH2, PUM3, PVR,
R3HDM1, RAB27B, RAB33B, RACK1, RBFOX3, RBM15, RBM17, RBM3, RBM47, RDX, REEP5, RHEB, RNF115, RNF34, RNF43, RNFT2, RPH3AL, RPL18, RPL3, RPL30, RPL32, RPL36A, RPL38, RPLP0, RPLP1,
RPRD2, RPS2, RPS6, RRM1, RSF1, RSPRY1, RSRC1, RTN4, S100A10, S100A4, SACS, SCRN1, SEC61A1, SEPTIN6, SEPTIN9, SET, SETD2, SF3A3, SFTPA2, SHTN1, SLC12A2, SLC35F3, SLC3A2, SLC6A4, SLC7A11,
SLC7A5, SLC9A7, SLIT3, SMARCA1, SMG1, SMG6, SMIM44, SNRNP200, SNRPB, SNX27, SNX5, SOCS4, SPG21, SPG7, SPICE1, SPTAN1, SRRM1, SRRM2, SRSF7, SSR2, SSR4, STIL, STK32B, SUMO2, SUPT16H,
SUPT4H1, SUZ12, SYMPK, SYNE2, TACC3, TBC1D8, TBX18, TCP11L1, TFRC, TGFBR2, TGIF1, TGOLN2, THOC2, THUMPD1, TKT, TLN1, TM4SF1, TMBIM6, TMPO, TMTC3, TNFAIP8, TOM1L1, TOP2A, TOPBP1, TOR1AIP2,
TPD52L1, TPI1, TPM3, TPR, TPX2, TRAPPC12, TRIM27, TRIM28, TTC27, TUBA1B, TUBB, TUBB4B, TXN2, UBA1, UBA2, UBL4A, UBR4, UBTF, UBXN4, UGDH, UIMC1, UQCRH, USP15, USP6NL, UXS1,
VARS1, VOPP1, VPS36, VPS72, WASHC4, WDR43, WDR62, WNK1, WWC1, WWC3, XRCC5, YAF2, YES1, YLPM1, YME1L1, ZBTB11, ZBTB38, ZC3H12C, ZCCHC2, ZFC3H1, ZFHX3, ZFP36L1, ZFR, ZNF280D

Down-regulated or lower (499):
MYO6, OPA3, AP1S3, SIRT2, KTN1, SKAP2, PTPRG, FAM13A, CBL, FOXK2, RBPMS, FIGN, MRPS27, RAI14, RICTOR, NT5C2, ELP4, PTDSS1, PTPRM, ACSL3, RPS5, PERP, PICALM, PRKD1, LGALS12,
RABGAP1L, PTPN12, GRB10, DAPK1, TIAM2, TNFRSF1A, NUMB, CHD9, CUX1, BNIP3L, ZYG11B, SLC25A43, FGG, ZFAND3, MBD5, LAMP2, ARHGAP26, PIK3CA, DUSP4, LRP10, THSD7A, TCF12, CSNK2A2, FMN2, CAMKMT,
ARHGAP12, ASCC1, UBE3A, PTPRF, SIPA1L3, ZMYND11, SLC35F5, FBXO17, DYM, PTPN4, MAP3K14, TBC1D5, SSH2, CUEDC1, UBE2D2, RANBP2, CNOT1, SRPK2, CSTPP1, PSMD1, PACS1, MBNL1, SIPA1L1, BLVRB, ERRFI1,
TNRC6B, NLN, TARS1, STYXL1, ST3GAL2, VEZT, SYNJ2, USP36, FAM193A, CELF1, SERPINA2, DIAPH2, FRMD3, RHPN2, NSMCE2, TACC2, MEF2A, GEN1, MIA2, DDX17, FHIT, SEZ6L2, LPAR1, EIF3M, DERL2,
ZCCHC10, SERPINE1, ARHGEF28, PSME4, UBR1, RARRES1, TUT4, CCNI, CALU, NPAS2, VPS13B, IDE, INTS6, SRSF4, SS18L1, CHD8, SNX6, CLIP2, PMS1, ATAD2B, NAA15, HLCS, TTC28, SMAD3, CTSL,
PDE8A, MALT1, PDE6D, CLPTM1, IBTK, CTSD, FBXL20, PHIP, C5, CLINT1, PDE4B, RNF213, RHOC, MYO10, ARHGEF3, CFLAR, PIK3C2B, FLNB, SNX29, BRAF, VMP1, SLC25A21, SERINC5, AATF, BICC1,
RNF13, SUPT3H, BTRC, MICU2, CYP2S1, MYADM, DMXL2, GGNBP2, RGS20, CENPB, MECR, SQSTM1, MEIS3, ITGA3, TCF7L2, TRIP11, PRKAR1B, PLEKHH2, CEP89, NEB, EPHX1, NCOA7, ITSN1, PTGR1, THSD4,
TXNRD1, RAB2A, RAP1B, VPS8, PIK3C2A, APTX, EEIG1, PON2, LUC7L, CLIP4, PROC, LRP1B, FGD6, GPATCH8, KIF13A, CACNA1D, RSL24D1, RPL8, ZNF106, CRTC1, ROCK2, ZNF875, KLHL5, UNK, EHBP1,
KYNU, PDE7B, RUNX1, FOXP1, PROCR, SCAI, BAZ2B, ATOSA, SIK2, XRN2, CACNA2D1, D2HGDH, OSBPL10, FN1, RPL19, BMPR1B, RHOBTB1, NBEAL1, STRN3, LONP2, DOCK5, CCDC91, ULK2, ADAM17, CAB39,
TM4SF20, FOXN3, PPFIBP1, VPS54, TBC1D9B, ARHGAP5, SIK3, BCAS3, CREBBP, MORC2, SMAD2, AUTS2, HSPB1, GPC6, NEDD4, TMOD3, ERBIN, ATP9B, ZZZ3, FAF2, FGB, CLASP1, SETD5, SHANK2, RPS18,
MGRN1, REV3L, ARIH1, FAM13B, CNTN1, PLPP1, PMEPA1, NRIP1, TMEM87A, TTC7B, METTL15, SOS2, TRAPPC1, AOPEP, IFT81, BCAS1, PLCD3, STAT3, EGFR, CDS2, NTN4, RRAS2, PLCB1, FNDC3B, KCNK1,
PPP6R3, GNAQ, EFNA5, GLG1, GLS2, RERE, CKAP5, USP34, GSPT1, LITAF, ADGRG6, KIFC3, ATP6V1E1, SYT1, CSNK1A1, TMEM123, FAM168A, ATP6V0A1, HERC4, COPA, NINL, CCSER2, HECTD4, EPRS1, CAPZA2,
YTHDF3, FMNL2, TGFBI, LIMD1, PTPRJ, GCC2, AHNAK, CSGALNACT1, TAOK3, MSH6, THRAP3, ZNF638, TPM4, PHTF1, OPHN1, S100PBP, CRYBG3, SKA2, SLC39A14, PTMS, UBE2G1, TMC5, TGFB2, LRMDA, ATP9A,
RANBP17, IGF1R, NEO1, CD44, HBP1, TNFRSF10B, GRB14, PDCD6IP, RABGAP1, SREBF2, DIDO1, MBTD1, ARID2, UBAP1, VCP, USP14, RAB11FIP1, MKLN1, ARID4B, DYNC1H1, ZSWIM6, RSPO3, UBASH3B, GRN, USP8,
FBXL5, NTRK3, SPIDR, MRPS16, MUC5B, ATP6V0E1, SCMH1, IGF2BP3, RAPH1, FUBP3, SEL1L3, SCARB1, CNTNAP3B, APPBP2, PKM, CLTA, ARL15, SLC39A11, RARS1, AKAP13, RAVER1, TANK, TUT7, CHORDC1, WWTR1,
IQGAP2, BID, TP63, DHX32, RPS29, EBF1, STK38, RIOK3, RASAL2, MAVS, AP1M2, TOP1, SHLD1, FCGBP, PATJ, ABCC4, CP, ABCC3, YWHAQ, HERC1, MCU, INPP4A, COL4A4, TNS3, NUDCD3,
TMCC1, RNF19A, TP53BP2, MYO1E, RORA, RPS16, AVL9, CBFA2T2, ZNF609, NRG1, PTPRA, NR1D2, KDM5A, NCOA6, YAP1, BTBD9, MTDH, ZMYM4, ERBB3, UCK2, TNRC6A, ANK3, SPTBN1, AUH, NFAT5,
ARFGEF1, INSR, ATG13, TRIOBP, POC1B, ANKRD28, SKIL, MAPKAP1, UBE2R2, ARHGAP24, RASA2, IDH1, H2AZ2, COL4A5, CUL4A, GBE1, USP9X, ERCC1, GPCPD1, PPP4R3A, ANKRD13C, CA12, MMS19, NUDT3, PPP2R5E,
TRIO, APP, CRK, SMARCA4, NCEH1, ACTN4, COMMD1, PTPRK, UBE3C, ASH1L, TWSG1, MAP3K1, SRSF11, TANGO6, TFDP2, ATP1B1, SLC38A9, KIAA1958, PBX3, ASPH, DDX55, MPV17, ETFA, FAM222B, LAMB1,
MPRIP, KIF1B, TEAD1, JMJD1C, ZNF592, ABHD12, ABCC2, CHCHD3, PTEN, GLYR1, ATXN2, WIPI2, LTBP4, SMURF1, TOM1L2, HACD3, COL4A6, DNA2, PDE4D, PDS5A, SLC71A2, NCOR1, NEBL, UBE2H
